Gene list: Mcph1 Affected Neocortical Level GSE140976 1
Species: Mus musculus
Database: Enrichr library RNAseq Automatic GEO Signatures Mouse
Study: GSE140976
Set type: genes differentially expressed between conditions of a GEO RNA-seq study

Up-regulated or higher (250):
4930512M02Rik 4930562C15Rik 4933427I04Rik 5031410I06Rik AC132444.1 AC168977.1 Acer1 Acer2 Adamts2 Alms1-ps2 Alx4 Alyreffm5 Apoc4 Aqp3 Arhgef18 Arhgef5 Asb18 Aspa BC035947 Bglap3 Bgn Bhmt2 Bnip5 C6 Cbx3-ps6
Ccr2 Cd200r2 Cd300lf Cd33 Cd34 Cd55 Cd59b Cd84 Cd8a Cdh23 Cfap91 Col1a2 Col3a1 Col4a1 Col4a2 Col6a3 Colec12 Cpne5 Crispld1 Csprs Cyp3a41a Dcdc2c Hrh2 Dkk2 Dlx6
Crp Dnah17 Dnajb6-ps Dsg2 Dux Duxf3 E030030I06Rik Eaf2 Ecm2 Erdr1x Ermap Etnppl F830016B08Rik Foxp2 Frem1 G430049J08Rik Gapdhrt Glipr1 Gm10182 Gm10600 Gm10662 Gm10775 Gm11400 Gm11879 Gm12424
Gm12879 Gm13136 Gm13283 Gm14226 Gm14542 Gm14654 Gm14659 Gm15107 Gm15280 Gm15812 Gm16223 Gm16503 Gm17205 Gm18294 Gm18716 Gm20474 Gm20589 Gm21033 Gm21129 Gm21969 Gm21977 Gm28253 Gm28819 Gm3029 Gm3052
Gm3127 Gm3159 Gm3424 Gm3543 Gm3584 Gm37317 Gm37601 Gm4199 Gm42561 Gm42857 Gm43664 Gm43941 Gm44060 Gm44821 Gm44845 Gm44984 Gm45015 Gm4841 Gm5380 Gm5454 Gm57858 Gm5891 Gm6641 Gm6902 Gm7609
Gm8839 Gm904 Gm9385 Gm9427 Gm9742 Gm9945 GMCL1L Gpnmb Gpr26 Gvin1 H2-Q7 H2-T27 Hal Hrnr Hydin Ifi203 Ifi213 Ifit1bl2 IL1F9 Il2ra Il5ra Kdm5d Klhdc7a Lair1 Lamb3
Lhx9 Mbnl3 Mme Mroh2a Ms4a6c Muc16 Muc4 Muc5ac Myo15a Ndst4 Neb Neurl3 Nrk Nyx Oasl2 Obox3 Obox4-ps27 Obscn Ocstamp Or12j5 Or1ab2 Or2y7 Pappa2 Pcdha4 Plb1
Pm20d1 Pnpla1 Potefam3a Potefam3b Ppihl Pramel43 Pramel58 Pramel59 Pramel60 Psg23 Psg29 Psmb11 Rcsd1 Rdh12 Rdh9 Rex2 Rnf212 Sag RP23-281F13.1 RP23-417L14.6 Rpl10-ps3 Rps2-ps10 Rps7-ps3 Rtp3 Saa3
Samd13 Scin Sim1 Slamf6 Slc10a2 Slc13a1 Slc22a15 Slc28a3 Slc5a12 Slc60a2c Slc7a14 Slco1a6 Slfn5 Sp100 Sp110 Sp110-ps1 Sp140 Sp140l2 Speer4d Spr-ps1 Sprr2a1 Srsy Stra6l Svep1 Sycp1
Tbxas1 Tchh Terb1 Thsd7b Tigit Lcp1 Tpk1 Treml6 Trim52 Triml1 Uba1y Ube2l6 Unc13d Uty Vmn1r65 Vmn2r-ps54 Vmn2r42 Vmn2r47 Vwf Wdr87 Wscd2 Xpnpep2 Zfhx4 Zfp979 Zfp980

Down-regulated or lower (250):
1110059E24Rik, A2m, AC163611.2, Acss2, Adam9, Ahsa2, Akap5, Aldh1l1, Aldh7a1, Antkmt, Anxa3, Anxa6, Ap3s1-ps1, Arfip1, Arl6ip1, Atox1, Atp5mj, Atp5mk, Atp5pd, AW822252, Bfsp2, Camk1, Carnmt1, Cbfb, Cbs,
Cby1, Ccdc107, Ccnb1, Ccnb2, Cct4, Ccz1, Cd63, Cdc42se1, Cdk1, Cdkn2c, Cep20, Chchd2, Cks2, Cnpy4, Coasy, Col16a1, Commd4, Cox7a2, Cpne7, Csgalnact1, Cyc1, Dcaf13, Ddah2, Dkk3, Dut,
Ect2, Eepd1, Ets1, Exosc8, Fabp5, Fabp7, Fau, Fdps, Fignl1, Fkbp2, FUT10, Galk1, Galnt2, Gm10052, Gm10053, Gm10076, Gm10240, Gm10241, Gm10263, Gm10269, Gm12696, Gm12989, Gm13370, Gm14269, Gm14308,
Gm15459, GM20390, GM20425, Gm2223, Gm28438, Gm4149, Gm4332, Gm4353, Gm4613, Gm4617, Gm5526, Gm5537, Gm6750, Gm7332, Gm7336, Gm7488, Gm7536, Gm8186, Gm8203, GM9747, Gm9816, Gmnn, Gng10, Gpx1, Gpx4,
H2ac12, H2ac18, H2ac21, H2az1, H3c3, H4c11, H4c12, H4c17, H4c18, H4c2, H4c3, H4c6, Haus1, Hmga1, Hprt1, Idi1-ps1, Igfbp3, Il1rap, Immp1l, Impdh2-ps, Insig1, Itga7, Jam3, Jtb, Kbtbd11,
Kitl, Klhl13, Knstrn, Kpna2, Lgals1, Lhfpl3, Malsu1, Mcam, Med30, Metrn, Mettl5, Mix23, Mkks, Moxd1, Mrpl9, Mrps28, Mrps6, Mthfd1l, Mtln, Mtmr11, Ncapd2, Ncapg, Ncapg2, Ndufa1, Ndufa2,
Ndufb11, Ndufb3, Ndufs2, Ndufs6, Nhp2, Nrarp, Pbk, Pclaf, Pcna, Pdgfra, Pdhb, Pdk1, Pdpn, Pdzrn3, Pigf, Polr2d, Polr2f, Polr2k, Polr3h, Ppic, Prelid1, Prss23, Psat1, Psma1, Psmb1,
Psmb4, Psmd6, Psph, Rasl11a, Rbis, Rbp1, Rexo4, Rhoc, Rlbp1, Rnf225, Rpa3, Rpf2, Rpl19-ps11, Rpl21-ps6, Rpl22-ps1, Rpl22l1, Rpl30, Rpl31-ps8, Rpl34-ps1, Rpl36a-ps2, Rpl9-ps6, Rplp2, Rps12l1, Rps13, Rps15,
Rps16, Rps19-ps6, Rps2, Rps21, Rps25, Rps27l, Rps7, Rtkn2, S100a1, S100a10, Scd1, Scp2-ps2, Sec61g, Seh1l, Selenbp1, Selenoh, Septin10, Siva1, Ska3, Slitrk2, Snrpe, Snrpg, Spdl1, Srp54a, Ssna1,
Stk32a, Tagln, Tagln2, Timm23, Timm8a1, Tlcd4, Tle6, Tmem14c, Tmem208, Tmem256, Tmod3, Tmsb4x, Tnfrsf12a, Tomm40l, Tomm7, Tspan12, Tubb6, Uqcrc2, Uqcrfs1, Vav3, Vdac2, Xrcc5, Ywhaq-ps3, Zfp969, Zmat2
